# ENPP4

Organism: Homo sapiens
Source: Harmonizome dataset CM4AI KOLF21J CRISPRi Gene Perturbation Atlas
Set type: gene perturbation
Association: gene-gene perturbation associations by differential expression of gene A following perturbation of gene B
Measurement: gene expression by RNA-seq

ectonucleotide pyrophosphatase/phosphodiesterase 4 (NCBI Entrez Gene Database, 22875)

Increased expression (235):
SELPLG, PTH2, CEP295NL, GDNF, ADH1A, DIRAS2, SHCBP1L, PECAM1, BIRC3, TRPV6, TM4SF20, CNTNAP4, CSRP3, TXLNB, SLC6A2, CARD16, ZNF503, LIPH, TMEM176B, TXNDC2, HGD, SFTPB, OR13C4, PNLDC1, MEIG1,
RBP4, PITX3, NPC1L1, ASCL1, ZNF396, MMP10, NXF3, PRR29, MYL7, TDRD1, C9orf152, ADAT3, S100A1, TREML1, TBX18, ATOH7, OVCH1, AIPL1, ZPLD1, LOC124906892, C3AR1, POM121L2, KRT80, TMPRSS4, TRIM31,
SAG, IMPG1, UGT2B4, KCND3, GBP4, PTH1R, DRC5, FAM240A, AGA-DT, CIMAP1B, SERTM2, GSTT4, ANKRD40CL, DERPC, GIPC3, SDR16C5, CNTN6, CBLN3, C3orf80, ERVFRD-1, CLDN9, RAB44, ACTL10, GPR75, FOLR1,
SLC6A19, TMEM236, SIM2, DLK2, IL16, VCX3A, CLDN22, CDKN2A, CCR3, CDK5R2, SLC9A2, PGC, LURAP1L, CYBB, C11orf91, SPATA31A1, CRYBB2, DGCR6, MAP3K19, SLC6A13, APOC2, CD248, HUS1B, S100A14, HSD17B13,
OR3A1, OR9Q1, PMP2, OR6C74, PCDHGB5, KCNK9, ZNF703, OXGR1, EDN3, TRIM50, POU2AF1, NT5C1B, CTSS, SLC38A3, RGS8, TRIM7, LY6G6D, SERPINB8, PCDHAC2, TEX26, PLA2G12B, ZGLP1, RSPH10B, PCDHGA2, MS4A7,
SSC5D, THBD, KLK11, APOH, SAMD5, ITGB7, GOLGA8M, CD8A, GLT6D1, EPN3, APOL1, CHRM1, TMEM86A, DBX2, FLRT3, CLCA2, ALOX5AP, ACKR1, PPEF2, GPR50, ACSM1, SLITRK1, TGM5, LST1, TTC34,
NSMCE4A, HSD3B7, MRO, LPCAT3, ABCA2, PPIP5K2, PTPRD, OBSL1, SOX30, SSBP3, DBNL, KCNJ4, MKS1, CKAP5, RDH12, DIO1, OR1F1, PIERCE2, FCGR2A, DRC1, SVOP, LEKR1, MLIP, LYG2, TRUB2,
TRMT1, MGAT4B, EIF2AK4, G3BP2, PTN, HOMER1, THOC7, PMS2, PAQR7, DNAAF4, DUSP13B, CAGE1, EXTL1, NTNG1, HSF2BP, AGFG1, SNX4, CELF6, SLC22A2, SPCS1, CSNK2A3, HMG20A, AMT, CR1, FLYWCH2,
ARNT, SLC43A3, KLHL2, PHF11, EPHA8, GDE1, TMEM183A, TLCD3B, BACE2, NASP, C14orf119, CEP89, HMGN2, FAM120A, IGSF11, PIGS, PPP3CC, BLZF1, NUDT9, ZSCAN1, EPS15, STRN3, S100PBP, RPL35A, TBC1D4,
RPUSD2, IFT46, NDFIP2, FRS3, H2BC21, CCDC28B, CLTCL1, PABPC1L, EPC2, ECPAS

Decreased expression (139):
- ADAMTS4 (ADAM metallopeptidase with thrombospondin type 1 motif 4)
- PROB1 (proline rich basic protein 1)
- PSPN (persephin)
- CIITA (class II major histocompatibility complex transactivator)
- TMEM253 (transmembrane protein 253)
- PAX7 (paired box 7)
- FNDC7 (fibronectin type III domain containing 7)
- ADH6 (alcohol dehydrogenase 6 (class V))
- THSD1 (thrombospondin type 1 domain containing 1)
- SPON2 (spondin 2)
- NWD2 (NACHT and WD repeat domain containing 2)
- BTBD19 (BTB domain containing 19)
- TMEM86B (transmembrane protein 86B)
- EPO (erythropoietin)
- PAG1 (phosphoprotein membrane anchor with glycosphingolipid microdomains 1)
- PCDHGB1 (protocadherin gamma subfamily B, 1)
- TMEM151A (transmembrane protein 151A)
- CTRL (chymotrypsin like)
- LOC114841035 (uncharacterized LOC114841035)
- CBLIF (cobalamin binding intrinsic factor)
- FMO2 (flavin containing dimethylaniline monoxygenase 2)
- ACSL5 (acyl-CoA synthetase long chain family member 5)
- ARMCX5-GPRASP2 (ARMCX5-GPRASP2 readthrough)
- F5 (coagulation factor V)
- PRDM7 (PR/SET domain 7)
- BLNK (B cell linker)
- CNTFR (ciliary neurotrophic factor receptor)
- AMBP (alpha-1-microglobulin/bikunin precursor)
- RHOXF2 (Rhox homeobox family member 2)
- IZUMO1 (izumo sperm-oocyte fusion 1)
- CD5 (CD5 molecule)
- MYBPHL (myosin binding protein H like)
- APLNR (apelin receptor)
- EPHA10 (EPH receptor A10)
- RIPPLY2 (ripply transcriptional repressor 2)
- FAM151A (family with sequence similarity 151 member A)
- SLC11A1 (solute carrier family 11 member 1)
- SLA (Src like adaptor)
- IMPG2 (interphotoreceptor matrix proteoglycan 2)
- WFDC8 (WAP four-disulfide core domain 8)
- ARG1 (arginase 1)
- DRD3 (dopamine receptor D3)
- RASA4 (RAS p21 protein activator 4)
- ZPBP (zona pellucida binding protein)
- ITGA11 (integrin subunit alpha 11)
- IRGM (immunity related GTPase M)
- DKK1 (dickkopf Wnt signaling pathway inhibitor 1)
- TEKT5 (tektin 5)
- RUMY3 (RUMY family member 3)
- ZNF169 (zinc finger protein 169)
- ANGPT1 (angiopoietin 1)
- TBC1D9 (TBC1 domain family member 9)
- ACCS (1-aminocyclopropane-1-carboxylate synthase homolog (inactive))
- MYH2 (myosin heavy chain 2)
- SLC33A1 (solute carrier family 33 member 1)
- EIF3J (eukaryotic translation initiation factor 3 subunit J)
- CAMK2N1 (calcium/calmodulin dependent protein kinase II inhibitor 1)
- ZFP41 (ZFP41 zinc finger protein)
- TTC21B (tetratricopeptide repeat domain 21B)
- NUDT7 (nudix hydrolase 7)
- TSPAN10 (tetraspanin 10)
- CDCA3 (cell division cycle associated 3)
- EML3 (EMAP like 3)
- MID2 (midline 2)
- PPFIA4 (PPFI scaffold protein A4)
- FBXO4 (F-box protein 4)
- ZC3H12B (zinc finger CCCH-type containing 12B)
- PDE2A (phosphodiesterase 2A)
- RAMP2 (receptor activity modifying protein 2)
- TM9SF2 (transmembrane 9 superfamily member 2)
- PRKCH (protein kinase C eta)
- ALS2 (alsin Rho guanine nucleotide exchange factor ALS2)
- TENM3 (teneurin transmembrane protein 3)
- KCNK6 (potassium two pore domain channel subfamily K member 6)
- ZNF792 (zinc finger protein 792)
- SOX7 (SRY-box transcription factor 7)
- PTGDS (prostaglandin D2 synthase)
- SOX13 (SRY-box transcription factor 13)
- PLTP (phospholipid transfer protein)
- GOLGA6L10 (golgin A6 family like 10)
- CRLF2 (cytokine receptor like factor 2)
- CACNA1I (calcium voltage-gated channel subunit alpha1 I)
- C2orf80 (chromosome 2 open reading frame 80)
- ADGRB3 (adhesion G protein-coupled receptor B3)
- RAB2A (RAB2A, member RAS oncogene family)
- CA4 (carbonic anhydrase 4)
- LAG3 (lymphocyte activating 3)
- MLLT6 (MLLT6, PHD finger containing)
- IRF6 (interferon regulatory factor 6)
- OXCT1 (3-oxoacid CoA-transferase 1)
- FRAS1 (Fraser extracellular matrix complex subunit 1)
- SIAH1 (siah E3 ubiquitin protein ligase 1)
- MTHFD2 (methylenetetrahydrofolate dehydrogenase (NADP+ dependent) 2, methenyltetrahydrofolate cyclohydrolase)
- ACAA1 (acetyl-CoA acyltransferase 1)
- MORF4L2 (mortality factor 4 like 2)
- ARMC5 (armadillo repeat containing 5)
- OGFOD3 (2-oxoglutarate and iron dependent oxygenase domain containing 3)
- HDAC2 (histone deacetylase 2)
- MOV10 (Mov10 RNA helicase)
- NCOA6 (nuclear receptor coactivator 6)
- RIPOR2 (RHO family interacting cell polarization regulator 2)
- PCDH17 (protocadherin 17)
- H2BC13 (H2B clustered histone 13)
- TMEM150A (transmembrane protein 150A)
- EFL1 (elongation factor like GTPase 1)
- GAS1 (growth arrest specific 1)
- RPS4X (ribosomal protein S4 X-linked)
- CADM3 (cell adhesion molecule 3)
- CYTIP (cytohesin 1 interacting protein)
- NAXE (NAD(P)HX epimerase)
- CARMIL3 (capping protein regulator and myosin 1 linker 3)
- TRIM73 (tripartite motif containing 73)
- HLA-DOB (major histocompatibility complex, class II, DO beta)
- GALNT13 (polypeptide N-acetylgalactosaminyltransferase 13)
- VAC14 (VAC14 component of PIKFYVE complex)
- RIMKLA (ribosomal modification protein rimK like family member A)
- ZFAND3 (zinc finger AN1-type containing 3)
- PEMT (phosphatidylethanolamine N-methyltransferase)
- EIF4H (eukaryotic translation initiation factor 4H)
- KIF21A (kinesin family member 21A)
- ANAPC1 (anaphase promoting complex subunit 1)
- WDR20 (WD repeat domain 20)
- RRP9 (ribosomal RNA processing 9, U3 small nucleolar RNA binding protein)
- RNF139 (ring finger protein 139)
- RNFT1 (ring finger protein, transmembrane 1)
- DNAH10 (dynein axonemal heavy chain 10)
- COL4A6 (collagen type IV alpha 6 chain)
- ZNF317 (zinc finger protein 317)
- DLEU7 (deleted in lymphocytic leukemia 7)
- EZR (ezrin)
- ZRANB1 (zinc finger RANBP2-type containing 1)
- SHC2 (SHC adaptor protein 2)
- ABT1 (activator of basal transcription 1)
- DUSP22 (dual specificity phosphatase 22)
- TMEM9B (TMEM9 domain family member B)
- HDAC5 (histone deacetylase 5)
- RCCD1 (RCC1 domain containing 1)
- SERINC3 (serine incorporator 3)
- MAPK8 (mitogen-activated protein kinase 8)
